Organism: Homo sapiens
Source: Harmonizome dataset CM4AI KOLF21J CRISPRi Gene Perturbation Atlas
Set type: gene perturbation
Association: gene-gene perturbation associations by differential expression of gene A following perturbation of gene B
Measurement: gene expression by RNA-seq

Increased expression (232):
MS4A6E, CNTNAP4, PNMA5, DRICH1, ADTRP, TMEM191B, CSTL1, LYVE1, DMRTC1B, MUSK, OR2B6, EPPIN, HCRTR1, GPR75, SELPLG, SLC5A8, VWA5B2, MS4A4A, RXFP4, ADGRE3, SERPINA11, TMEM176B, SPINT3, KCNRG, LYNX1,
GPAT2, PNLDC1, EMCN, BTBD16, RHOJ, RHOV, MRGPRX3, IRX3, CD226, HIC1, SP6, THSD1, SLC39A5, SLC39A2, GUCY2F, WDR5B, KCNE1, S100A5, LRRC63, SLC39A12, LGALS4, NLRP6, COXFA4L2, MYH8, RHCG,
ASB11, SPRR2A, TMPRSS7, NHLH1, GC, WNT16, XKRX, HBG2, CAVIN2, H1-6, OR56B2, PNMA6F, CTXND1, CFAP107, CHCT1, ELOA2, FAM237B, H4C1, ODAD1, IMPG1, ZNF705A, HNF1A, PTP4A1, GOLGA6L4, MAL,
TNFRSF14, IFIT2, PTPRQ, GDA, IL36G, SLC22A16, SLC45A2, MIA, SPDYC, PRG4, PCDHGC3, HAL, SAMD15, IL1RN, C9, C7orf57, CNTFR, CLDN23, P2RY8, ARHGAP20, BPIFB4, CALHM2, HKDC1, CD5L, C16orf78,
C2CD4B, TMEM139, ISLR, KCNN4, EME1, GLOD5, ACCSL, CERKL, SYNE3, C6orf163, FATE1, S100A14, AQP6, CRYBB3, CLRN2, DHH, PPP1R14C, ANKS4B, PHOX2A, ERVV-1, SERPINB8, ESPNL, PCDHAC1, MEIS1, HPGDS,
CXorf49C, FKBP1C, EFCAB12, NYX, KLK2, PTPN20, HLA-DOB, ANKRD55, SLC6A20, PSG9, CD27, LYPD5, DCT, GOLGA8M, KIF12, SLITRK1, AMER3, CROCC2, C5AR2, PLGLB2, ACKR1, C9orf57, ANKRD39, ROM1, MT1A,
GCM2, NKPD1, IL37, PF4V1, SLCO1C1, TEX38, NNMT, LRRC38, PARP15, PRSS56, HSPB9, ANKRD62, ZP2, SERPIND1, ESAM, PCDHGB4, SPDYE16, ADIRF, SCCPDH, ZNF559, CDRT4, VPS18, CYP3A7, ITIH2, TNS4,
KCNK7, F2RL2, ETNPPL, HES4, ADAM8, ZFPL1, NMNAT2, LMAN2, LOXL3, STXBP4, ZNF684, TMEM234, AHDC1, GABRR1, PIGZ, LGSN, EYA1, DCAF4L1, HTR1E, CCDC30, KLHL8, SMCO2, FMO2, FZD8, ORMDL1,
SWSAP1, EDC3, MTPAP, C6orf47, KCNAB2, GAL3ST4, MRTFA, MOAP1, LBR, POLR3K, CNOT9, CLCN1, DPH3, LARP7, ZNF862, EHHADH, ADAM15, UTF1, CCDC47, ALKAL2, HERC4, ZNF665, THOC2, SYNC, ALKBH4,
LMTK1, C19orf18, FRG1, ZFYVE9, ALDH16A1, POGLUT3, VMA22

Decreased expression (113):
- INHA (inhibin subunit alpha)
- CCDC92 (coiled-coil domain containing 92)
- SLC43A2 (solute carrier family 43 member 2)
- LCP1 (lymphocyte cytosolic protein 1)
- FAM229A (family with sequence similarity 229 member A)
- OTX1 (orthodenticle homeobox 1)
- PGBDF (plakoglobin binding and degradation factor)
- GET4 (guided entry of tail-anchored proteins factor 4)
- NPSR1 (neuropeptide S receptor 1)
- FCRL5 (Fc receptor like 5)
- SLC5A11 (solute carrier family 5 member 11)
- KCNIP2 (potassium voltage-gated channel interacting protein 2)
- RLN1 (relaxin 1)
- DBH (dopamine beta-hydroxylase)
- CAMK1G (calcium/calmodulin dependent protein kinase IG)
- DDX4 (DEAD-box helicase 4)
- ITLN2 (intelectin 2)
- CLNK (cytokine dependent hematopoietic cell linker)
- SLC36A2 (solute carrier family 36 member 2)
- LIF (LIF interleukin 6 family cytokine)
- KY (kyphoscoliosis peptidase)
- KRT86 (keratin 86)
- PRDM7 (PR/SET domain 7)
- DUSP13B (dual specificity phosphatase 13B)
- TTC16 (tetratricopeptide repeat domain 16)
- WNK4 (WNK lysine deficient protein kinase 4)
- SLC6A18 (solute carrier family 6 member 18)
- PROKR1 (prokineticin receptor 1)
- QDPR (quinoid dihydropteridine reductase)
- CDH24 (cadherin 24)
- MAFF (MAF bZIP transcription factor F)
- USP21 (ubiquitin specific peptidase 21)
- GPC4 (glypican 4)
- RACGAP1 (Rac GTPase activating protein 1)
- ANKH (ANKH inorganic pyrophosphate transport regulator)
- SSR3 (signal sequence receptor subunit 3)
- BDP1 (BDP1 general transcription factor IIIB subunit)
- PEG10 (paternally expressed 10)
- CNOT3 (CCR4-NOT transcription complex subunit 3)
- CHN2 (chimerin 2)
- EP300 (EP300 lysine acetyltransferase)
- ACOT11 (acyl-CoA thioesterase 11)
- GRM7 (glutamate metabotropic receptor 7)
- IKBKE (inhibitor of nuclear factor kappa B kinase subunit epsilon)
- BAALC (BAALC binder of MAP3K1 and KLF4)
- DCTN1 (dynactin subunit 1)
- SPP1 (secreted phosphoprotein 1)
- EMC3 (ER membrane protein complex subunit 3)
- PNISR (PNN interacting serine and arginine rich protein)
- POLR2G (RNA polymerase II subunit G)
- SDK1 (sidekick cell adhesion molecule 1)
- TVP23A (trans-golgi network vesicle protein 23 homolog A)
- NCK2 (NCK adaptor protein 2)
- HPS6 (HPS6 biogenesis of lysosomal organelles complex 2 subunit 3)
- PYDC1 (pyrin domain containing 1)
- STRN3 (striatin 3)
- DCAF15 (DDB1 and CUL4 associated factor 15)
- KNDC1 (kinase non-catalytic C-lobe domain containing 1)
- LYSMD4 (LysM domain containing 4)
- RBKS (ribokinase)
- POLR2E (RNA polymerase II, I and III subunit E)
- H3C8 (H3 clustered histone 8)
- DISP2 (dispatched RND transporter family member 2)
- VSTM1 (V-set and transmembrane domain containing 1)
- IFT70B (intraflagellar transport 70B)
- TM6SF1 (transmembrane 6 superfamily member 1)
- RUNX3 (RUNX family transcription factor 3)
- KLHL21 (kelch like family member 21)
- LCMT2 (leucine carboxyl methyltransferase 2)
- RANBP1 (RAN binding protein 1)
- TCF7L2 (transcription factor 7 like 2)
- USP35 (ubiquitin specific peptidase 35)
- ASH1L (ASH1 like histone lysine methyltransferase)
- RAPGEF2 (Rap guanine nucleotide exchange factor 2)
- FOXI3 (forkhead box I3)
- CEP43 (centrosomal protein 43)
- TAX1BP1 (Tax1 binding protein 1)
- FBXO6 (F-box protein 6)
- NASP (nuclear autoantigenic sperm protein)
- FBXO41 (F-box protein 41)
- CEP63 (centrosomal protein 63)
- GYS1 (glycogen synthase 1)
- TMEM79 (transmembrane protein 79)
- DHDH (dihydrodiol dehydrogenase)
- GABRB1 (gamma-aminobutyric acid type A receptor subunit beta1)
- AARS1 (alanyl-tRNA synthetase 1)
- STYK1 (STY kinase 1)
- SLC7A14 (solute carrier family 7 member 14)
- H2AC25 (H2A clustered histone 25)
- CNST (consortin, connexin sorting protein)
- CDH18 (cadherin 18)
- CADM3 (cell adhesion molecule 3)
- PPP4R3B (protein phosphatase 4 regulatory subunit 3B)
- WDR31 (WD repeat domain 31)
- KLHL34 (kelch like family member 34)
- NAP1L5 (nucleosome assembly protein 1 like 5)
- CLDND1 (claudin domain containing 1)
- GOLGA5 (golgin A5)
- PEX16 (peroxisomal biogenesis factor 16)
- ABCE1 (ATP binding cassette subfamily E member 1)
- FAM227B (family with sequence similarity 227 member B)
- LIMD2 (LIM domain containing 2)
- YIF1B (Yip1 interacting factor homolog B, membrane trafficking protein)
- LRRC4C (leucine rich repeat containing 4C)
- APAF1 (apoptotic peptidase activating factor 1)
- GTF2H2C (GTF2H2 family member C)
- HNF4G (hepatocyte nuclear factor 4 gamma)
- ACAA2 (acetyl-CoA acyltransferase 2)
- TGFB2 (transforming growth factor beta 2)
- FGF12 (fibroblast growth factor 12)
- CAB39L (calcium binding protein 39 like)
- AKAP12 (A-kinase anchoring protein 12)
- DEGS1 (delta 4-desaturase, sphingolipid 1)

Gene set: ARFIP2
ADP-ribosylation factor interacting protein 2.  (NCBI Entrez Gene Database, 23647)
